Gene list: 5-Azacytidine_CHP-212
Species: Homo sapiens
Database: Harmonizome dataset Tahoe Therapeutics Tahoe 100M Perturbation Atlas
Description: 5-Azacytidine perturbation in CHP-212 cell line (Tahoe Therapeutics)
Set type: drug perturbation
Association: gene-drug perturbation associations by differential expression of gene following drug perturbation
Measurement: gene expression by RNA-seq

Increased expression (100):
AKAP12, EXT1, FNDC3B, FAM13A, PLAT, HELZ, HNRNPU, NRG1, FMN1, MSI2, AFF4, GPC5, HSPA5, HSP90B1, VCL, COL3A1, CEMIP, APP, COPA, KDM3A, VMP1, NUFIP2, WAC, DSCAM, DDIT4,
TAF1D, B3GALT1, MMAB, HMGB2, PDE3A, ENO1, CALR, MYH9, TIMP3, STARD4, SPTBN1, UBE2O, PSD3, NFE2L1, RPL41, IGF1R, CSNK1G1, MDM2, ZC3H11A, GARS1, EIF4B, WDR45B, NIPBL, RASSF8, ARHGEF12,
DTNA, CEP95, SRRM2, GBE1, PPP2R2A, SQSTM1, UBR5, CRH, HIVEP2, TENT5A, USP9X, NRIP1, KMT2C, CCNY, SEPTIN9, AUTS2, ACIN1, RAP1B, CD55, PRKAR1A, HUWE1, TPR, AFDN, DYRK1A, FXR1,
LIMCH1, KLF7, RAD21, PPFIBP1, DDX42, LPIN1, SEPTIN2, THSD4, SOX9, TNFRSF10B, NPM1, UBA2, ARID5B, PTK2, CASC3, ARIH1, OGA, GPBP1, DYNC1H1, TCERG1, BIRC2, SCD, BRD4, PHIP, SEC31A

Decreased expression (100):
IGF2, GAPDH, DDX1, MEIS2, SYT1, HSP90AA1, B2M, RPS6, BCAS3, GATA3, CDH10, PCDH9, VIM, PABPC1, PTPRD, TMTC2, RPL23, RBMS3, MAP1B, COL1A1, RPL19, PLPP1, DPH6, ACTG1, BPTF,
RPS23, TRIB2, RPS15, IFI16, RPL37A, RPL35A, TMSB10, RPLP1, RPS19, PDE4D, ATP2B4, FNBP1, NRP1, GLI3, RPL13A, NFE2L2, SVIL, PHOX2B, LSAMP, LGALS3BP, ADGRB3, BMPR2, STAT3, RPLP2, LRBA,
TPT1, HAND2, EIF5B, SCAF11, LRRFIP1, RPL38, DEK, ATP5F1B, HAS2, NUCKS1, RPS29, ZNF652, CD36, RPS10, PCNX2, LINGO2, RHOBTB3, FRMD4A, PRKCA, NFKBIZ, TTC17, PDZRN3, RPS5, TIMP2, GLG1,
RPL21, ZNFX1, SSR2, FN1, RPL32, MBD5, RUNX1T1, DLC1, IMMP2L, CADM2, RPL36, POLR2A, PTEN, TLE4, KTN1, NEK1, RUNX1, DSTN, KDM2A, ESF1, EPHA6, CYB5R3, STAT1, EIF1, RAB7A
